# AC-02-SI74_1uM

Organism: Homo sapiens
Source: Harmonizome dataset NIBR DRUG-seq U2OS MoA Box Gene Expression Profiles
Set type: drug perturbation
Association: gene-drug perturbation associations by differential expression of gene following drug perturbation
Measurement: gene expression by RNA-seq

Dose=1uM, N-(3,5-dichlorophenyl)guanidine, 5-HT3 Receptor agonist ligands targeting HTR3B, HTR3C, HTR3D, HTR3E (Novartis, 12253688)

Increased expression (2):
- MYL6 (myosin light chain 6)
- RPS5 (ribosomal protein S5)

Link: https://pubchem.ncbi.nlm.nih.gov/compound/12253688
